Gene set: NPHS1
Species: Homo sapiens
Database: Harmonizome dataset LINCS L1000 CMAP CRISPR Knockout Consensus Signatures
Description: nephrosis 1, congenital, Finnish type (nephrin). This gene encodes a member of the immunoglobulin family of cell adhesion molecules that functions in the glomerular filtration barrier in the kidney. The gene is primarily expressed in renal tissues, and the protein is a type-1 transmembrane protein found at the slit diaphragm of glomerular podocytes. The slit diaphragm is thought to function as an ultrafilter to exclude albumin and other plasma macromolecules in the formation of urine. Mutations in this gene result in Finnish-type congenital nephrosis 1, characterized by severe proteinuria and loss of the slit diaphragm and foot processes.[provided by RefSeq, Oct 2009] (NCBI Entrez Gene Database, 4868)
Link: https://ncbi.nlm.nih.gov/gene/4868
Set type: gene perturbation
Association: gene-gene associations by differential expression of gene A following perturbation of gene B
Measurement: gene expression by L1000 assay

Increased expression (249):
IFI44L, ISG15, GNAS, CXCL8, MX1, IKBKE, IFI6, OAS2, OAS1, TNFSF10, IFIT1, RGCC, HERC6, SIK1, IFI27, SGK1, APOD, TACSTD2, ST3GAL5, KRT13, TNFAIP3, RELB, TGM2, PRAME, OAS3,
KYNU, USP18, LAMP3, FN1, CDKN1A, IFI44, IRS2, MAP7, AQP3, STAT1, ATP6V1D, CYP4B1, DKK1, ANXA3, LXN, TAP1, MYBPC1, IFIH1, UBE2L6, OXA1L, KRT7, CSGALNACT1, MET, MICAL2, MSMB,
HSPB8, SVIL, TTN, FOSB, KRT5, PIP, TP63, ISG20, WSB2, RFTN1, SPRR3, KRT17, TRIM22, HOPX, NEDD9, LBH, CXCL5, PARP12, CXCL10, RSAD2, LTF, CAPN3, SCGB1A1, TNFRSF10B, NEBL,
BCL2A1, PTPRM, UPK1B, FABP7, BMP7, ATP2A2, CDH3, SAMD4A, PPM1H, TBX3, TNIP1, LDB3, GALNT7, SFTPA2, CD55, MMP12, CXCL1, LAMC2, ALOX5AP, YPEL5, MXRA7, COCH, SAMHD1, APOLD1, CTSB,
PLSCR1, IFIT3, RIGI, S100A7, PSMB8, STATH, KRT14, NIBAN1, IRF9, PLCB4, GREB1, SPOCK1, SFTPD, TFPI2, SLC31A2, S100A8, JUNB, APBA2, NOTCH2NLA, S100A10, WIF1, TNNC1, MLPH, OCA2, CD83,
PROM1, CUX1, DDX60, AREG, LMO3, PLAUR, TMEM87A, NR4A2, KRT81, BASP1, TDRD7, NR4A1, FXYD3, KCNN4, TCIM, RASSF2, TRIM14, HEY1, KRT6A, IL27RA, CA8, GALC, SAT1, NUPR1, PDE4B,
NCALD, TMEM268, LRP4, IL1RN, MMP7, MX2, ATP8A1, HLA-A, NAV2, CDH13, HLA-B, AKT3, RRAGD, TSC22D1, DNAJA1, PMAIP1, PRTN3, LPP, NEU1, HCP5, HBEGF, ZBTB16, CCNA2, MPO, IFI35,
JAG1, CYP24A1, CST7, LY6D, BPIFA1, S100A11, SPRR1B, CEACAM6, ABCC1, XAF1, IRF7, PFKP, WFDC1, LY75, SPIB, GPD1L, SP110, SHFL, CX3CL1, ATP9A, TNFAIP2, GEM, TESC, TCN1, ENTREP1,
MTMR1, DCBLD2, QPCT, NFE2L3, PRPF4, LYST, DUSP10, KRT15, LGALS3BP, SLC6A14, SP100, GPRC5A, CSTB, AGR2, MACF1, SCARB2, TARBP1, GABRP, PMEPA1, KCNJ15, GDF15, JPT2, KLK2, ACTA2, KLHL24,
PODXL, EIF2AK2, ANXA1, MKNK2, MUC5B, SLC1A1, FHL2, RNF114, ABLIM1, DRC9, THEMIS2, SYNGR2, STC1, SOX10, MYOF, EPHA2, LIMCH1, FCN3, NUAK1, IER5, IFITM1, MVP, BID, SDCBP

Decreased expression (249):
SSBP2 CXCL14 CDC20 SELENOP CXCL12 CRABP2 ANPEP TMT1A SPINK1 GATM JCHAIN SST ALDOB TMEM176B ALB LGALS4 PLK1 RARRES2 PCK1 FRZB CYP1B1 CHEK2 SYBU KCTD12 ASS1
AKR7A3 NPY1R CPT1A REG1A CA2 REG3A COMP ADH1B AKR1C3 IMPA2 FST SERPINE2 GAL NAT1 MZB1 BLNK EIF5A NTS HMGN5 CFH ARHGAP29 DCN APOB PPP1R3C LAMP5
CFI LEPR CLIC5 NANOG AMBP GLDC WT1 THBS1 HOXC6 CD36 MDK PAFAH1B3 ADIRF IGFBP5 SUB1 CRIP2 AEBP1 DMTF1 COL14A1 PTGER3 BEX1 STK10 FABP1 SERPINA5 HOXC10
OLFML3 GBA1LP HEPH CD320 SAMSN1 SCNN1A KLK8 PLEKHF2 MATN2 DACT1 DDX39A DCXR PRDX2 PEX2 DEFB1 POLE2 SPON1 PEG10 KLK5 POU2AF1 DLGAP5 ITGA4 FKBP1B DPYSL2 PCOLCE
SCGB1D2 TMEM176A AURKB CDCA4 ACSL4 NREP CALCA PDGFD RPA3 GAS1 TSPAN8 ADH1C UBE2S HNRNPL PF4 SIVA1 ADGRG2 CPE CLU THY1 BMP4 NMU HMGB2 ITIH3 PPBP
CCNF TM4SF4 CDKN3 MAFB FLRT2 MEN1 CPB1 INSIG1 DHRS11 SNRPA MCOLN1 CGA AK4 KHK G0S2 LIN28A KCNE4 TECR PLA2G2A CLEC3B ABCA8 COLEC12 CASP1 ESR1 FAM3C
HILPDA MFAP5 HSD17B2 C1R POLR2D FABP5 OGN MT1E L1TD1 BTK DOK5 REG1B CTNNAL1 FCGR2B LSM7 ZSCAN18 PRKCI AKR1B10 OLFM1 TSPAN7 PLBD1 SERPING1 ELP5 SCN3A ADRA2A
NLGN4X FBXO3 PDE1A JAG2 CARHSP1 RAB20 RELN NELL2 SUPV3L1 HSPA2 PLSCR4 APOA1 OIP5 EFEMP1 AOC1 PSAT1 TMPRSS4 ISYNA1 USP7 XK ALDOA RUVBL1 RTN1 CDO1 PITX3
APOC3 CPVL LSM2 RSBN1 PDGFRA KANK2 THOC6 PDGFRL LYPD1 TERF1 SULT1C2 PRRC2A LDB2 IQGAP2 DTWD1 ARID4A RAB40B ST6GALNAC5 MRPL11 CRLF1 SELENBP1 SDC2 CDCA8 RGL1 PIMREG
APOM HSD11B2 SLIT2 PPIP5K2 SCGB2A2 TIMM9 C1QTNF3 NID2 PRODH RPS5 SPC25 FCGRT NYNRIN LYZ WWP1 PBK DTYMK LTBP4 ARHGAP19 TMEM38B ACAA2 CHST15 EPS8L1 CASP10
